CPC008 A549 6H-vorinostat-10.0
Homo sapiens, Enrichr library LINCS L1000 Chem Pert

Set type: genes differentially expressed after treatment with a drug or compound
Resource: https://clue.io/

Up-regulated or higher (170):
ABR, ABRAXAS2, ACBD3, ACKR4, ACOX2, ACOX3, ACTL7A, AGBL5, AHCYL2, AIF1, AIRIM, AKR1C2, ALAS1, ALDH7A1, ANGEL2, ANK2, ANKRA2, ANXA11, AP1S1, APAF1, APIP, ARID1A, ARRB2, ARSD, ASAP3,
ASS1, ATAD2, ATP6V0A1, ATP6V0A2, AURKA, AVEN, BAX, BEX4, BIRC2, BNIP3, C2orf68, C2orf72, C6orf120, C6orf47, C9orf40, CA12, CACNA1D, CALCRL, CCKBR, CCNA1, CCNA2, CCT6A, CD27, CD80, CDKN2A,
CDO1, CDS2, CGREF1, CHCHD7, CLASP2, CLCN4, CLEC16A, CLEC4A, CNOT3, CNOT8, COCH, COL18A1, COL1A1, COL4A3, COLGALT2, COPS7B, COPS8, CREG1, CRH, CS, CSAD, CSNK1G2, CTNNA1, CUL4B, CYP51A1,
DAPK1, DCLK1, DDX19A, DDX52, DENND1B, DGCR8, DHRS12, DKFZP434A062, DKK3, DMWD, DNAH3, DST, EDA, ELK1, ELP4, F7, FAH, FAM182B, FAM53C, FBXO24, FKBP3, FOSL2, FRS2, FSHB, FZD9,
GADD45A, GHR, GK, GMFB, GNAI2, GNAI3, GOLGA1, GRK6, GTF2H3, GTSE1, GULP1, H2BC21, HADHA, HMOX2, HSPH1, IER3IP1, IFI44L, IFT122, IGHM, IKBKE, IL22RA1, IL6ST, ISOC1, ITGA4, ITGB4,
ITIH3, ITPR1, KDM6A, KLHL26, LHFPL6, MAP3K4, MCOLN1, MELK, MLLT11, MTHFD2, NARS1, NIBAN1, NOLC1, NPM1, NPY, NR2F6, NRG1, NTRK2, P4HTM, PAGR1, PDIA5, PLPBP, PNLIPRP2, POGLUT2, POU3F2,
PPP1R14B, PRNP, PSG3, PTGES, PTPRC, RETREG2, RMC1, RNH1, SCRN1, ST3GAL6, TAF7L, TEDC2, VCAM1, WASHC3, XK, ZNF586, ZNF821, ZNF83, ZNF862, ZNF91

Down-regulated or lower (138):
- PRL (prolactin)
- MIF (macrophage migration inhibitory factor)
- CDK5RAP3 (CDK5 regulatory subunit associated protein 3)
- ZZEF1 (zinc finger ZZ-type and EF-hand domain containing 1)
- CDC25B (cell division cycle 25B)
- BRF2 (BRF2 general transcription factor IIIB subunit)
- ZYX (zyxin)
- CTRB2 (chymotrypsinogen B2)
- CALM1 (calmodulin 1)
- CDKN1C (cyclin dependent kinase inhibitor 1C)
- DNAI2 (dynein axonemal intermediate chain 2)
- AASDHPPT (aminoadipate-semialdehyde dehydrogenase-phosphopantetheinyl transferase)
- ATP6V0C (ATPase H+ transporting V0 subunit c)
- GNPDA1 (glucosamine-6-phosphate deaminase 1)
- ARIH2 (ariadne RBR E3 ubiquitin protein ligase 2)
- IL21R (interleukin 21 receptor)
- GNA11 (G protein subunit alpha 11)
- ARHGEF7 (Rho guanine nucleotide exchange factor 7)
- CD74 (CD74 molecule)
- KCND3 (potassium voltage-gated channel subfamily D member 3)
- ATG9A (autophagy related 9A)
- FKBP4 (FKBP prolyl isomerase 4)
- HFE (homeostatic iron regulator)
- FBXL5 (F-box and leucine rich repeat protein 5)
- C11ORF48
- DSP (desmoplakin)
- ELK4 (ETS transcription factor ELK4)
- GPAA1 (glycosylphosphatidylinositol anchor attachment 1)
- TIMP3 (TIMP metallopeptidase inhibitor 3)
- ZNF84 (zinc finger protein 84)
- ATP2A3 (ATPase sarcoplasmic/endoplasmic reticulum Ca2+ transporting 3)
- DMAC2L (distal membrane arm assembly component 2 like)
- PRKAR1B (protein kinase cAMP-dependent type I regulatory subunit beta)
- ZNF93 (zinc finger protein 93)
- CLEC7A (C-type lectin domain containing 7A)
- CAT (catalase)
- PCM1 (pericentriolar material 1)
- ALX3 (ALX homeobox 3)
- EIF5A (eukaryotic translation initiation factor 5A)
- ATP6V1C1 (ATPase H+ transporting V1 subunit C1)
- HINT1 (histidine triad nucleotide binding protein 1)
- EHMT1 (euchromatic histone lysine methyltransferase 1)
- ASMT (acetylserotonin O-methyltransferase)
- LYRM1 (LYR motif containing 1)
- POLR1HASP (POLR1H antisense, pseudogene)
- ARID5B (AT-rich interaction domain 5B)
- NUSAP1 (nucleolar and spindle associated protein 1)
- AOX1 (aldehyde oxidase 1)
- JPT2 (Jupiter microtubule associated homolog 2)
- PAN2 (poly(A) specific ribonuclease subunit PAN2)
- CHD3 (chromodomain helicase DNA binding protein 3)
- ABHD2 (abhydrolase domain containing 2, acylglycerol lipase)
- EPO (erythropoietin)
- ACSBG1 (acyl-CoA synthetase bubblegum family member 1)
- ZNF839 (zinc finger protein 839)
- ATP6V0E2 (ATPase H+ transporting V0 subunit e2)
- SGF29 (SAGA complex associated factor 29)
- CD81 (CD81 molecule)
- GIP (gastric inhibitory polypeptide)
- BMP1 (bone morphogenetic protein 1)
- USP14 (ubiquitin specific peptidase 14)
- HAMP (hepcidin antimicrobial peptide)
- JMJD6 (jumonji domain containing 6, arginine demethylase and lysine hydroxylase)
- BLK (BLK proto-oncogene, Src family tyrosine kinase)
- CDC42EP2 (CDC42 effector protein 2)
- LOC389906
- SH3BP5 (SH3 domain binding protein 5)
- ATP6V1D (ATPase H+ transporting V1 subunit D)
- GAPDH (glyceraldehyde-3-phosphate dehydrogenase)
- AIMP2 (aminoacyl tRNA synthetase complex interacting multifunctional protein 2)
- CACNA1I (calcium voltage-gated channel subunit alpha1 I)
- ZRSR2 (zinc finger CCCH-type, RNA binding motif and serine/arginine rich 2)
- BAHCC1 (BAH domain and coiled-coil containing 1)
- LRP10 (LDL receptor related protein 10)
- ANKRD12 (ankyrin repeat domain 12)
- NOC2L (NOC2 like nucleolar associated transcriptional repressor)
- ERAP1 (endoplasmic reticulum aminopeptidase 1)
- IGFBP3 (insulin like growth factor binding protein 3)
- CASKIN2 (CASK interacting protein 2)
- DHPS (deoxyhypusine synthase)
- CCL5 (C-C motif chemokine ligand 5)
- AKTIP (AKT interacting protein)
- TMCO1 (transmembrane and coiled-coil domains 1)
- NRAS (NRAS proto-oncogene, GTPase)
- RPAP1 (RNA polymerase II associated protein 1)
- LOC100170939
- METTL4 (methyltransferase 4, N6-adenosine)
- ELF5 (E74 like ETS transcription factor 5)
- BTG3 (BTG anti-proliferation factor 3)
- OR1A1 (olfactory receptor family 1 subfamily A member 1)
- B3GALT1 (beta-1,3-galactosyltransferase 1)
- ACTN4 (actinin alpha 4)
- PGGT1B (protein geranylgeranyltransferase type I subunit beta)
- BIN1 (bridging integrator 1)
- ARHGAP25 (Rho GTPase activating protein 25)
- DCAF6 (DDB1 and CUL4 associated factor 6)
- ERGIC3 (ERGIC and golgi 3)
- FDFT1 (farnesyl-diphosphate farnesyltransferase 1)
- PRR15L (proline rich 15 like)
- CDHR1 (cadherin related family member 1)
- ASPN (asporin)
- CGGBP1 (CGG triplet repeat binding protein 1)
- PGRMC1 (progesterone receptor membrane component 1)
- BHLHE40 (basic helix-loop-helix family member e40)
- ARAP2 (ArfGAP with RhoGAP domain, ankyrin repeat and PH domain 2)
- ANKHD1 (ankyrin repeat and KH domain containing 1)
- CREB3L1 (cAMP responsive element binding protein 3 like 1)
- ZNHIT1 (zinc finger HIT-type containing 1)
- BCR (BCR activator of RhoGEF and GTPase)
- CLN3 (CLN3 lysosomal/endosomal transmembrane protein, battenin)
- EHD1 (EH domain containing 1)
- ZSCAN12 (zinc finger and SCAN domain containing 12)
- ADM (adrenomedullin)
- PTPRK (protein tyrosine phosphatase receptor type K)
- LINC01565 (long independently transcribed non-coding RNA 1565)
- TSKU (tsukushi, small leucine rich proteoglycan)
- DDX3X (DEAD-box helicase 3 X-linked)
- FAM149B1 (family with sequence similarity 149 member B1)
- ERLIN1 (ER lipid raft associated 1)
- EIF2AK1 (eukaryotic translation initiation factor 2 alpha kinase 1)
- SNHG20 (small nucleolar RNA host gene 20)
- LIPA (lipase A, lysosomal acid type)
- GHITM (growth hormone inducible transmembrane protein)
- AP1M2 (adaptor related protein complex 1 subunit mu 2)
- NOSIP (nitric oxide synthase interacting protein)
- ZNRF4 (zinc and ring finger 4)
- ZSCAN16 (zinc finger and SCAN domain containing 16)
- RAC2 (Rac family small GTPase 2)
- HAX1 (HCLS1 associated protein X-1)
- RFX5 (regulatory factor X5)
- PUS7L (pseudouridine synthase 7 like)
- EP300 (EP300 lysine acetyltransferase)
- HLA-DMA (major histocompatibility complex, class II, DM alpha)
- BMP6 (bone morphogenetic protein 6)
- EIF1AX (eukaryotic translation initiation factor 1A X-linked)
- DAXX (death domain associated protein)
- AHSA1 (activator of HSP90 ATPase activity 1)
- XBP1 (X-box binding protein 1)
